CPC018 MCF7 6H-immepip dihydrobromide-10.0
Homo sapiens, Enrichr library LINCS L1000 Chem Pert

Set type: genes differentially expressed after treatment with a drug or compound
Resource: https://clue.io/

Up-regulated or higher (71):
PPP1R14B, KCNK7, CNDP2, NFIB, IL6ST, CFH, PLEKHM1, UBR7, DTL, NBR1, BTK, HSPA13, ABCA5, ANXA9, DDX3X, JMJD6, H3C8, QKI, DNTTIP2, BAZ2A, SRPK3, REEP4, AGO2, DLGAP1, MTMR7,
MEIS3P1, ADRA2A, RNASEH2A, AURKA, ITCH, ESR1, CYP2A7P1, GFOD1, MAP3K3, ADCYAP1, CEP170, H4C4, PLXNA1, CREBL2, ANGPT2, MAP2K2, CACNA1G, CPNE6, DPY19L2P2, PODNL1, CYP1A2, WSB2, NPEPL1, NQO2, FTSJ1,
DRD1, NCR3, ZWINT, KRT34, BAHCC1, MIS18A, CPSF7, IL16, DCAF8, IFNA2, HTR5A, ADRA1A, PLP1, MPC2, SPINK2, FAM234B, MBNL1, WNT7A, TRAK2, SLC29A1, ARMC9

Down-regulated or lower (105):
- BRCA2 (BRCA2 DNA repair associated)
- CELSR3 (cadherin EGF LAG seven-pass G-type receptor 3)
- DNAJC4 (DnaJ heat shock protein family (Hsp40) member C4)
- RPL28 (ribosomal protein L28)
- VAMP4 (vesicle associated membrane protein 4)
- AP1S2 (adaptor related protein complex 1 subunit sigma 2)
- AVIL (advillin)
- GJB3 (gap junction protein beta 3)
- ZNF839 (zinc finger protein 839)
- ZZZ3 (zinc finger ZZ-type containing 3)
- CASP10 (caspase 10)
- EIF2S2 (eukaryotic translation initiation factor 2 subunit beta)
- ALDOA (aldolase, fructose-bisphosphate A)
- BCAT2 (branched chain amino acid transaminase 2)
- ZNHIT6 (zinc finger HIT-type containing 6)
- ZFPL1 (zinc finger protein like 1)
- ASS1 (argininosuccinate synthase 1)
- DOCK6 (dedicator of cytokinesis 6)
- HOXA10 (homeobox A10)
- TERF2IP (TERF2 interacting protein)
- SH2D3A (SH2 domain containing 3A)
- PRDX6 (peroxiredoxin 6)
- ATP2B3 (ATPase plasma membrane Ca2+ transporting 3)
- FOXM1 (forkhead box M1)
- CACTIN (cactin, spliceosome C complex subunit)
- ZYX (zyxin)
- ZNF787 (zinc finger protein 787)
- ADRB3 (adrenoceptor beta 3)
- KRT8P12 (keratin 8 pseudogene 12)
- ZNF84 (zinc finger protein 84)
- ACOX1 (acyl-CoA oxidase 1)
- ANK1 (ankyrin 1)
- CASP1 (caspase 1)
- ARHGAP35 (Rho GTPase activating protein 35)
- RFC2 (replication factor C subunit 2)
- BTF3P11 (basic transcription factor 3 pseudogene 11)
- KXD1 (KxDL motif containing 1)
- DCP1A (decapping mRNA 1A)
- ADH7 (alcohol dehydrogenase 7 (class IV), mu or sigma polypeptide)
- ZNHIT3 (zinc finger HIT-type containing 3)
- ITGA8 (integrin subunit alpha 8)
- SLC19A4P (solute carrier family 19 member 4, pseudogene)
- ZSCAN12 (zinc finger and SCAN domain containing 12)
- RPL7 (ribosomal protein L7)
- AJAP1 (adherens junctions associated protein 1)
- AP1S1 (adaptor related protein complex 1 subunit sigma 1)
- IPO7 (importin 7)
- BTBD7 (BTB domain containing 7)
- B4GALT7 (beta-1,4-galactosyltransferase 7)
- CAPN10 (calpain 10)
- CYCS (cytochrome c, somatic)
- DHDDS (dehydrodolichyl diphosphate synthase subunit)
- CD84 (CD84 molecule)
- ZNHIT2 (zinc finger HIT-type containing 2)
- ZSCAN16 (zinc finger and SCAN domain containing 16)
- DTX3 (deltex E3 ubiquitin ligase 3)
- COL4A3 (collagen type IV alpha 3 chain)
- ADD3 (adducin 3)
- AP3S2 (adaptor related protein complex 3 subunit sigma 2)
- GM2A (ganglioside GM2 activator)
- TNFRSF21 (TNF receptor superfamily member 21)
- JPT2 (Jupiter microtubule associated homolog 2)
- CLEC1B (C-type lectin domain family 1 member B)
- UTP25 (UTP25 small subunit processome component)
- ZNF79 (zinc finger protein 79)
- DNAH17 (dynein axonemal heavy chain 17)
- ATP2C1 (ATPase secretory pathway Ca2+ transporting 1)
- ZNF148 (zinc finger protein 148)
- FRY (FRY microtubule binding protein)
- CLCN7 (Cl-/H+ antiporter 7)
- CALU (calumenin)
- BLTP1 (bridge-like lipid transfer protein family member 1)
- DIAPH2-AS1 (DIAPH2 antisense RNA 1)
- DNAH6 (dynein axonemal heavy chain 6)
- PCM1 (pericentriolar material 1)
- APOL3 (apolipoprotein L3)
- ZZEF1 (zinc finger ZZ-type and EF-hand domain containing 1)
- ZNF783 (zinc finger protein 783)
- NRP1 (neuropilin 1)
- CASK (calcium/calmodulin dependent serine protein kinase)
- TRMT5 (tRNA methyltransferase 5)
- ALPG (alkaline phosphatase, germ cell)
- NALF2 (NALCN channel auxiliary factor 2)
- ASF1B (anti-silencing function 1B histone chaperone)
- BTBD3 (BTB domain containing 3)
- PIN1 (peptidylprolyl cis/trans isomerase, NIMA-interacting 1)
- ACTL7A (actin like 7A)
- FZD9 (frizzled class receptor 9)
- RGS10 (regulator of G protein signaling 10)
- CALCRL (calcitonin receptor like receptor)
- ZNRF4 (zinc and ring finger 4)
- ZNF93 (zinc finger protein 93)
- EIF1B (eukaryotic translation initiation factor 1B)
- DCAF6 (DDB1 and CUL4 associated factor 6)
- CCDC81 (coiled-coil domain containing 81)
- HTR3A (5-hydroxytryptamine receptor 3A)
- GOLGA1 (golgin A1)
- AKR1C1 (aldo-keto reductase family 1 member C1)
- CYP4B1 (cytochrome P450 family 4 subfamily B member 1)
- GRB10 (growth factor receptor bound protein 10)
- ZNHIT1 (zinc finger HIT-type containing 1)
- ZPBP (zona pellucida binding protein)
- ALDH9A1 (aldehyde dehydrogenase 9 family member A1)
- ZP2 (zona pellucida glycoprotein 2)
- ZRSR2 (zinc finger CCCH-type, RNA binding motif and serine/arginine rich 2)
